# AGN-192403

Organism: Homo sapiens
Source: Enrichr library LINCS L1000 Chem Pert Consensus Sigs
Set type: genes differentially expressed after treatment with a drug or compound
Resource: https://maayanlab.cloud/sigcom-lincs/#/Download

Up-regulated or higher (247):
TSPAN13, MACF1, MYH10, SLC20A1, MICA, TMEM97, SHCBP1, LIG1, PTX3, NAV3, MYBL1, WSB2, DNAJA3, TUBB, NUCB2, IL1R1, KIF14, COL1A1, ADGRL2, YWHAH, FEN1, MYBL2, DENND1B, SLC16A6, CYP24A1,
CALD1, CENPM, GINS2, AZGP1, CCP110, E2F8, ZNF512B, TENT5A, CLIC3, LAMB1, MAP1A, GNAS, PCLAF, MAGED1, SLC2A6, TBC1D2B, GLRX, CHAF1B, SIK1, ADAM19, MCM10, PLS3, ASF1B, SEC16A, MICB,
IARS2, ASCC3, PTGER4, SLC35E3, FNDC3B, CDC6, UBA1, HS3ST3A1, BCL2L2, CAV2, DHFR, PGC, ASPH, SPINK2, POLE2, PEG10, LGALS3BP, MKI67, NID2, NF2, SMC2, PLXNB2, TUBB6, RBPMS, DHRS2,
SELE, NSDHL, EXO1, RAD51AP1, CTSC, ANXA10, CD59, ZDHHC13, MCM6, NCAPG2, GUCY1A1, KCNE4, COL5A2, MT1E, GFPT1, ZWINT, CENPU, PSMC3IP, UXS1, DTL, PHACTR2, FANCI, EOGT, OGN, TUBB4B,
RRBP1, MTHFD1, RPA2, CDK2, COL4A1, SLC2A10, SNRNP25, PLCXD1, GINS3, CDH2, STIL, TNFAIP2, CXCL2, FABP4, IFI44, PDIA3, AKR1C3, LHFPL6, CDC45, GNG11, GCLM, DSCC1, MAP7, PACSIN2, PLAGL1,
ORC6, CLTC, RFTN1, ARHGEF6, SNX7, BMP2, ANPEP, NNMT, MDFIC, DCBLD2, HOPX, UBR7, VCAM1, HACD3, SHC1, PBX3, TYMS, RRM2, RFC5, MCAM, PIEZO1, WIPI1, TK1, SPINK1, KDELR3,
CPB1, RRM1, EFHD1, CHAF1A, CCNE2, CBR3, EPB41L3, PVALB, EDN1, PPIF, DONSON, MICAL2, DMD, ADGRF5, ATAD2, ITGAV, ZDHHC6, KPNB1, RTCA, ABCA8, P4HB, MLLT11, SLPI, PAX6, EMP2,
HSPA4L, COL4A2, SDC4, TRIP13, HEBP2, SHMT1, MBOAT7, MAOA, ORC1, S100A11, CDC25A, BTG3, CA2, MX1, NXN, COL4A3, COBLL1, CEMIP2, MET, BRCA1, PLAAT3, MTCL1, FXYD5, RAD51C, GOLT1B,
PIEZO2, MYOF, ATP6V1D, POSTN, ATP10D, STUB1, FHL1, ADIPOQ, DAP, CXCL5, KANK2, PSCA, GALNT14, FAM114A1, HPGD, MCM5, PLAT, SLC25A1, AKR1B1, AKR1B10, S100P, PSMD1, CLU, NUP107, SLC39A8,
RECQL, JCHAIN, CCND3, MLPH, DDAH1, KCTD9, RAD51, APLP2, EXT1, MSRA, GYS1, PAPSS2, SRPX, FN1, OXCT1, DCK, CCNE1, SFRP1, RER1, IFT25, SYNJ1, EEF1A2

Down-regulated or lower (244):
ACKR3, ADM, AHR, AHSG, AK4, ALDOC, ANKRD10, AOC1, AP1S2, APOA1, APOC1, APOC2, APOM, AQP3, AQP9, ARGLU1, ARL4A, ASCL1, ATP5MC2, ATXN7L3B, BAMBI, BCAS3, BCHE, BCL11B, BCL2A1,
BNIP3L, BTG1, C1R, C2CD5, CASP10, CCDC85B, CCL13, CCL18, CCL4, CD300A, CD8A, CDH17, CDK5RAP3, CDKN1B, CEACAM5, CETN3, CFDP1, CHD7, CHI3L1, CIAPIN1, CIRBP, CLCA1, CLDN3, CLEC2B, COG2,
COXFA4L2, CP, CTSK, CXADR, CYB5A, CYCS, DACH1, DDIT4, DET1, DPH5, DUSP4, DYRK4, E2F5, EAPP, EGLN3, EGR1, EGR3, EIF1B, EIF3E, EIF4B, ELF3, ENO2, EPCAM, ESR1, ESRP1,
EXOSC7, FABP1, FAM162A, FAR2, FBLN2, FCER1G, FCGR2A, FCGR2C, FGB, FGG, FGL2, FGR, FRZB, FST, GADD45B, GLUL, GNPDA1, GSE1, GSTZ1, HBD, HEPH, HES1, HMBS, HMGB2, HMGN4,
HNRNPH1, HOMER1, HSD11B1, IFITM1, IGF2BP3, IGFBP3, IRS2, ITGAE, JARID2, KDM3A, KDM6B, KDM7A, KLF10, KRT20, KYNU, LAGE3, LGALS3, LSM6, LSM7, LY86, LYRM4, LZTFL1, MACROD1, MAF, MAFB,
MAGEA3, MAGEA6, MAP2K6, MARCKS, MARCKSL1, MED28, MLF1, MMP10, MMP11, MMP12, MORF4L1, MRPL42, MTMR11, MXI1, MYC, MYCL, MYLIP, NDRG1, NDUFS4, NIPSNAP2, NREP, NT5E, NTS, NUDT4, OARD1,
ODC1, OSR2, P4HA1, PAN2, PBX1, PCCB, PCMTD2, PDCD4, PDK1, PEG3, PELI1, PER2, PEX2, PIK3C2B, PKIG, PLCB1, PLGRKT, PLIN2, POLG2, PPP1CC, PPP2R3C, PRAF2, PRMT1, PRR7, PSMD10,
PTMS, PTPN2, PTPRZ1, R3HDM2, RAB20, RAMP1, RARA, RARRES1, RARRES2, RBP1, RIPK4, RNASE6, RNASET2, RNF44, RPL36, RPS25, RPS4Y1, RSL24D1, RUBCNL, SCN3A, SERPINA1, SERPINF1, SIAH1, SINHCAF, SIRT5,
SLC15A2, SLC2A3, SLC37A4, SLC5A6, SLC7A7, SMARCE1, SNCA, SNRPD1, SNRPE, SNRPF, SOX4, SPINT2, SPON1, SPON2, ST6GAL1, STEAP1, TCF7, TFF1, TFF3, TGIF1, THOC7, TIA1, TMCO6, TMEM158, TMEM176B,
TMT1A, TNC, TOX3, TP53, TRAF4, TRIB2, TSC22D2, TSPAN31, TSPYL5, UPF3A, UTP14A, VEGFA, VIL1, YWHAZ, ZBTB18, ZFAND6, ZMYM2, ZNF32, ZNF532
